Set: CRCGN015_MCF10A_48H:E02
Species: Homo sapiens
Database: Harmonizome dataset Carcinogenome Chemical Perturbation Carcinogenicity Signatures
Description: tin (ii) chloride 33.32 um perturbation at 48 h in MCF10A (Carcinogenome)
Set type: small molecule perturbation
Association: gene-small molecule perturbation associations by differential expression of gene following small molecule perturbation
Measurement: gene expression by L1000 assay

Increased expression (72):
MAP7 SCRN1 GRWD1 STAP2 HEATR6 LSR HYOU1 HSPA5 APPBP2 TUBD1 PAX6 CBX1 LRRC59 RPS6KB1 SNX11 HELZ NUP205 HERC6 HAVCR1 ZNF750 MAP3K5 RSAD1 GADD45GIP1 BCAS3 CASC3
FOXRED2 FZD1 KRT6B B3GAT3 RPS6KA5 TAF7 USP18 TUBGCP4 PERP LRRC8E PSMD12 FN3KRP MEN1 TMED1 HYAL2 ZKSCAN2 DNTTIP2 COBL SERPINB3 BOLA1 PPM1D MTMR4 PHB1 APOLD1 EMC7
PI15 DHX40 GET3 COX16 CLDND1 TPD52L1 IFT46 EPN2 MPV17 MED13 UTP18 NFX1 OCRL FAM184A NOD1 ARB2A ATP5MC1 SERINC1 DAPK2 NDUFC1 CD320 HEY1

Decreased expression (68):
MT2A SLC35F2 TXNDC9 CAB39 GRN CDC20 AKR7A2 STARD7 LIPT1 AKR7A3 MT1X CTDSP1 LINC02762 ACTR1B TMEM127 TMEM131 OSBPL9 AOX1 EIF5B LMAN2L GCC2 UXS1 PANK2 ATIC AIMP2
RB1 GTF2F2 PLCG2 KIAA0232 MLH1 DGKH INTS11 SCUBE2 ID2 HAMP CDS2 SMPD4 MT1H UNC50 ALG11 TGFBRAP1 AMFR KCNK12 CYRIA TNFRSF21 KLF10 NXPE3 REV1 RPN1 RWDD3
PCBP3 FSTL1 PDCL3 OLFM4 WBP4 FXYD7 TMEM100 CRISPLD2 CAMK2N1 MXRA5 STIL QARS1 RETN GPBP1L1 HS3ST2 RAB20 SETD4 MMADHC
